ALK knockdown 96h PC3
Homo sapiens, Enrichr library L1000 Kinase and GPCR Perturbations

Set type: genes differentially expressed after knockdown, knockout, mutation or overexpression of the named gene
Resource: https://clue.io/

Up-regulated or higher (300):
AAGAB, ACSBG1, ADAM18, ADAMTSL2, ADGRB3, ADRA1A, ADRB1, ADRB3, ADTRP, AIMP1, AKAP6, AKIRIN2-AS1, AKT2, AMELY, AP4E1, APTX, ARMCX4, ASB4, ATG3, ATP11A, ATP2B3, AVPR1A, AZGP1P1, B3GALT5, BPNT1,
BTF3P11, CATR1, CDADC1, CDH9, CDKL5, CDY1, CFAP43, CFAP68, CHMP4A, CHRNB3, CHRNB4, CLCA3P, CLDN11, CMKLR2, CNTN5, CNTNAP3B, COL8A1, CRACDL, CRHR2, CTAGE1, CTNNBIP1, DENND5B, DHX34, DIAPH2-AS1, DNAH6,
DNAI2, DNAJC16, DRD1, DRD2, E2F2, ECEL1, EDRF1, EIF3F, ENOPH1, EPB41L5, EPHA5, EXOC6B, F2RL2, FAM135A, FAM204A, FBXO4, FBXW10B, FGF22, FLJ20712, FLJ21369, FOXB1, FRMD8, GABRG3, GABRR1, GAD2,
GAPDH, GCNT4, GFM1, GJA9, GLRA1, GNRHR, GPR31, GPR85, GRAP, GRIN1, GRIP1, GRM2, GTPBP10, GUCY2F, H2BC17, H4C4, H4C7, HCG4B, HCN4, HCRTR1, HDAC6, HEXA-AS1, HLA-DRB4, HNRNPD, HOXD12,
HPSE2, HTR1D, HTR4, IFNA2, IFNA5, IFNA8, IFNW1, INSL6, IQCH, ITGB1, KCNK13, KCNK7, KLHL4, KRT32, KRT35, KRT84, KRTAP2-4, KRTAP4-7, KRTAP9-9, LAMB4, LCOR, LETM1, LHCGR, LILRA1, LINC00474,
LINC00588, LLPH, LOC100127886, LOC100129648, LOC100130354, LOC100288594, LOC400084, LOC729164, LRP2BP, MAML3, MAP2K5, MAP2K7, MAPK4, MAU2, MC3R, MCF2L2, MGC13053, MGC4859, MIP, MLNR, MRPL20, MRPS18C, MSH4, MTMR7, MTNR1B,
MUSK, NDST3, NDUFAF5, NEK1, NPFF, NPHP4, NPVF, NPY4R, NRDE2, NTSR2, NUDT7, NYX, OCLM, OR10H2, OR11A1, OR1G1, OR2B2, OR2F2, OR2J2, OR2J3, OR2W1, OR3A1, OR5I1, OR7A17, OR7C1,
OR7E19P, OR7E24, OSGEP, P2RY4, PAX4, PBOV1, PCDH11X, PCDHGA11, PDE12, PDE1B, PDE6C, PDYN, PITPNM3, PKDREJ, PMCHL1, PNLIPRP2, PPARA, PPBPP2, PPIA, PPIAL4A, PPIP5K1, PPP1R13B, PPP1R37, PPY2P, PRDM9,
PSG11, PSG3, PTPN21, PTPRJ, PTTG2, PURG, PVT1, RAB35, RAB9BP1, RAD51B, RARS2, RASGRF1, RBM26, RER1, REXO4, RFPL1, RFX1, RIC3, RPL17, RPL22, RPL7, RPS2, RPS28, RPS2P45, RPS3A,
RPS7, SCAND2P, SCNN1D, SDF4, SIX6, SLC25A14, SLC25A17, SLC25A30, SLC25A42, SLC4A5, SLC5A7, SLC66A3, SLC9A3, SMAD5-AS1, SMG6, SMG7-AS1, SMIM2, SOX30, SPACA1, SPATA31F2P, SPATA6L, SPTBN1, SRY, SSTR1, SSUH2,
TAAR3P, TAS2R3, TAS2R9, TCAF1, TEF, TEX12, THAP9, THTPA, TLL1, TNNI3K, TP53AIP1, TP73, TPT1, TREX2, TRMT44, TRMT9B, TRPC3, TRPC5, TRPM8, TTC12, UBC, URB1, USH2A, USP2, USP27X,
USP29, USP53, VENTX, VPS50, VWA7, WNT1, WNT3, XYLB, ZBTB40, ZBTB6, ZCCHC4, ZNF174, ZNF234, ZNF287, ZNF44, ZNF440, ZNF471, ZNF480, ZNF674, ZNF770, ZNF80, ZNF81, ZNF839, ZP2, ZPR1P1

Down-regulated or lower (300):
ABCB6, ABCB9, ACRV1, ACTG1, ACTL7B, ADAM20, ADAM30, ADARB1, ADCY10, ADCYAP1, ADD2, ADH6, ADH7, ADRA1D, AFF3, ALDOAP2, ALPI, AMACR, AMN, ANK1, AQP7, ARAP1, ARR3, ART1, ATG9A,
ATP6V1D, ATP8B3, AVP, BAZ2A, BRDT, BRSK2, BTNL2, BTRC, BZW1, C13ORF41, C3orf36, CABP2, CACNA1C, CACNG5, CADM3, CAMK2A, CASR, CASS4, CCDC144A, CCKAR, CCZ1, CD58, CD68, CDC5L, CDK2,
CDKL2, CETN1, CFAP70, CHRNA2, CHRNE, CKAP5, CLCN1, CMA1, CNGB3, CNOT1, CNOT4, COL4A6, CR1, CRH, CSN1S1, CTIF, CTNNA3, CYP2C9, CYP3A4, DAB1, DDR1-DT, DGCR5, DKKL1, DMC1, DNMT1,
DOCK2, DTNB, DUX4L8, DYNLT3, EIF3E, ELAVL2, ELOA2, ENTREP3, EPHB4, EPM2A, EPO, EPOR, ERN1, ESPL1, ETV3, FAM182A, FAM224A, FAM234B, FAM90A1, FRMD1, FUT6, GBX2, GCN1, GDAP2, GEMIN7,
GHSR, GJA8, GJD2, GLP1R, GML, GNAT3, GNL1, GPR135, GPR137, GRK1, GUCY1A2, HCFC1, HNF1B, HNRNPA2B1, HOXA3, HRK, HTR5A, HTR7P1, HUWE1, IBA57, IDH1, IKZF3, IKZF4, IL16, IL18BP,
IL26, IL3, IL5RA, INPP5B, INTS1, IQSEC2, IRGC, KCNA2, KCNA6, KCNB2, KCND1, KCNG1, KCNJ5, KCTD2, KDM5A, KDM8, KEL, KIF1C, KIF3C, KIR2DL5A, KIR2DS1, KIR2DS3, KIR2DS5, KIR3DX1, KLF15,
KNL1, KPNA5, L3MBTL1, LINC02249, LPCAT4, LRRN2, MADCAM1, MANEA, MATN4, MBOAT7, MCF2, MEA1, MFGE8, MGAT3, MILR1, MITF, MKRN7P, MLL4, MON1B, MPC2, MPP2, MPPED1, MTMR3, MTNR1A, MTSS2,
MYCBP, MYL10, MYOD1, MYT1, NAGLU, NCOA2, NOX5, NPTXR, NR2F6, NSD1, ODF1, ONECUT1, OPRL1, OR10H1, OSM, P2RY10, PART1, PCDHA9, PCDHB6, PCNX2, PDHA1, PEPD, PFKFB4, PGK2, PHAF1,
PHF24, PHKA2, PHLPP2, PIK3CG, PKNOX2, PLA2G15, PLAC4, POLH, POLL, POU4F3, PPARG, PPP6R1, PRKAA2, PRKG2, PRM2, PRO2012, PRODH2, PRSS50, PSMD7, PTGER3, RBM28, RHAG, RNF34, RNPS1, RO60,
RORB, RPL24, RPS20, RRAGC, RRH, RRP1B, RS1, RTEL1, S100G, SEMA3D, SEMA6C, SEMG2, SHCBP1L, SIGLEC6, SIGLEC8, SLC13A3, SLC17A1, SLC22A11, SLC25A6, SLC34A1, SP3P, SPAG7, SPDEF, SPTA1, SPTB,
SPX, SQSTM1, SRPK3, ST14, SUMO4, SVEP1, SYCP1, SYNGR1, SYNJ2, TAB1, TACSTD2, TCF20, TCP10L3, TIMM17B, TM9SF3, TMCO1, TMEM109, TNP1, TNPO3, TPSD1, TRBV10-2, TRIM10, TRIM26, TRPC7, TRPV6,
TSHZ2, TSPY1, TTC38, TTTY2, TUBA1C, TUBA3C, UBB, UBE4A, UBQLN3, UNC13A, USP49, VDAC1, WAS, WASHC5, YIF1B, ZIC4, ZNF208, ZNF250, ZNF335, ZNF460, ZNF550, ZNF592, ZNF835, ZSCAN5A, ZSWIM8
